# AB-99-PR28_1uM

Organism: Homo sapiens
Source: Harmonizome dataset NIBR DRUG-seq U2OS MoA Box Gene Expression Profiles
Set type: drug perturbation
Association: gene-drug perturbation associations by differential expression of gene following drug perturbation
Measurement: gene expression by RNA-seq

Dose=1uM, Ribavirin, Inosine 5'-Monophosphate Dehydrogenase (IMPDH) Inhibitors;Hepatitis C virus inhibitor targeting IMPDH1 (Novartis, 37542)

Increased expression (1):
CCT7

Decreased expression (1):
UIMC1

Link: https://pubchem.ncbi.nlm.nih.gov/compound/37542
